Organism: Homo sapiens
Source: Harmonizome dataset LINCS L1000 CMAP CRISPR Knockout Consensus Signatures
Set type: gene perturbation
Association: gene-gene associations by differential expression of gene A following perturbation of gene B
Measurement: gene expression by L1000 assay

Increased expression (250):
HOPX, BLTP2, VDAC1, IFI27, RPS4Y1, ZNF185, LSM5, LYZ, MT1G, KDM5D, SERPING1, RAI14, CMAHP, TMSB15A, MDFIC, MT1E, EIF1AY, CLU, CD55, MAOB, BST2, SPARCL1, IGFBP2, S100A8, MT1H,
LMO2, SLC6A8, UBE2L6, S100A9, IFI6, MT1HL1, GLUL, CRYBG1, GREB1, MX2, IFT57, IGFBP5, NID1, CAPG, IFITM3, IFI16, SLC6A14, IFI44, GAS1, RPS6KA2, FSTL1, RASGRP1, DDX3Y, SELENOP, MT1X,
MX1, IFI44L, MT1F, F13A1, ENPP2, IFITM1, CD36, PSAP, C14orf132, C1orf54, SERPINB9, DHRS9, CXCL9, XPO7, DDAH2, MT2A, PTGER4, MME, NOTCH3, TCTA, TCF7L2, SERPINB2, IVNS1ABP, RAPGEF5, CD93,
CCNG2, IRS1, EPAS1, TRIM22, GJA1, SERPINB4, CITED2, HCK, RAD23B, APOL1, DHRS7, DNAJA3, AHNAK2, IFIT3, HERC6, KRT1, RND3, NELL1, PKP1, CYRIA, ANP32E, RRP12, SPINK5, SORBS3, DHDDS,
CDO1, LGALS1, IL1RN, SNX10, HMG20B, AIM2, CXCL10, CSRP3, CAMK2N1, ARHGEF10, PKIA, PLCB1, CSTA, MCL1, TXN, TYMP, ELP1, PITPNC1, CCL18, SPINK2, PRF1, HMGCS1, GRB10, SLC24A3, CD3D,
NCF2, SPON2, ALDH7A1, TMPRSS11D, TRIB3, FGFR1, ABCA1, GNG10, SLC31A2, CPE, TFF1, TSPAN8, SEMA4A, RANBP9, PI3, TMEM158, EGR3, ENO2, LCP1, PPL, PTGS2, DDX60, SELENBP1, NCK1, CXCL13,
OAS3, DDR2, CD9, ERLIN2, TBC1D9, RIOX2, SHC1, ARHGEF6, PROM1, IDS, ELOVL2, ADIRF, PDLIM2, COL5A2, STC1, DMXL1, RAB11FIP1, SIAH2, SLC16A1, CHST2, LAMA2, CRABP2, XAF1, LDLR, POLE2,
ENTPD1, SFTPC, FLOT2, MKNK2, ACP3, CSF2RB, ZNF106, RAPGEF2, GIMAP4, RPA2, ANOS1, PSMB9, SAT1, MCFD2, FBL, CES1, FMR1, IFITM2, VWF, RSAD2, HYAL1, S100A12, IL2RG, LSM7, ANXA2,
CYP4B1, EGR2, CEACAM5, LGALS3, NOTCH2NLA, PSAT1, LPCAT1, KLK13, SRGN, SERPINB1, EEF1A2, FKBP1B, MS4A4A, SPRR1B, EIF2D, DPYSL2, HOXB13, EPS8, CELSR2, CRK, LOXL2, CRABP1, NRGN, IER5, ACVR1B,
FLNB, ERAL1, MTERF3, ANXA2P2, TFPI, CHI3L1, SHROOM2, TRIB2, JPT1, MAGOH, USP32P2, U2AF1, ATF3, RNF11, ATXN1, PALMD, HSD11B1, MYB, MTMR4, RASSF2, RNF144A, UBXN7, ALCAM, MAFB, MMP12

Decreased expression (250):
STK10, HMGCS2, SLPI, DIPK1A, CTSZ, E2F2, CHGB, GRIA2, MBL2, MAP7, SCGB2A1, LAPTM4B, AUTS2, TXNDC9, SORBS2, ADD3, EPCAM, SPINK1, CRISP3, THBS1, MANSC1, PCNA, GALNT7, S100A2, S100P,
XIC, ABCC4, SMC1A, PTGIS, NNMT, CHEK1, AKR1C2, NQO1, SLC26A2, AKR1C3, TFPI2, PDE4DIP, FXYD5, REEP1, CDC42EP3, ZBTB38, SLC25A13, CLC, DYNC1LI2, UGT2B28, SCGB1D2, DNAJC6, FGFR3, NR1D2, KRT7,
GRB7, HS3ST1, LUM, ATP6V0E1, RGS1, QPCT, SERPINE2, EREG, NKX2-2, VLDLR, UGT8, KRT23, AK1, KRT81, UPK1B, STK26, ACE2, CYBA, MTCL1, SERPINA3, COMP, C3, CTSV, CEACAM6, OLR1,
BAG2, PLS1, SCN3A, SYNM, SCRG1, BCAT1, ATP6V1G1, KRT20, SFRP4, PRAME, ENPP4, FOXC1, AKR1C1, DEPTOR, CALB1, CSNK2B, CLGN, SPOCK2, SPAG1, ITM2C, SLC2A5, ALDH3A1, SCGB2A2, KRT19, HMGN5,
DNAJC12, PLCB4, ITGAV, SNX7, PRKACB, CPB1, SCG5, WT1, PSPH, MB, LEPROT, DPEP3, GATM, AP1M2, GATA6, ACSM3, PRSS8, LGR5, BANP, PBX3, FIS1, TNIK, MMP7, ISL1, BAMBI,
HADHB, MATN2, SNAI2, RET, TBC1D12, CRISP2, QDPR, KCNK3, KCNJ16, NSG2, PKP2, MNS1, ZNF331, CDC45, MLF1, ELF3, C1GALT1, LRRN3, NBL1, RBM34, ACAN, CXCL5, IRX5, BMPR1B, GAL,
BHLHE41, TPD52L2, PRKCZ, IGHMBP2, PSMC3IP, BRINP3, DNMT3B, ELF4, SGCE, EIF3H, S100PBP, ST14, CALML5, IKBKE, L1CAM, SHTN1, EPYC, WWC1, SRC, COL16A1, TRAF5, PTPRD, DNAJC22, GOLIM4, ZNF652,
SLC25A14, HMGN3, KMT5B, ICA1, SPA17, HACD1, PEG10, ANXA13, SI, PLEKHB1, LMBRD1, ETNK1, B4GALT5, LYN, GPX2, LAMB1, BTF3P11, F5, THBS4, CYCS, PRPF4, UGT2B17, TPM2, STMN2, CCL11,
HIGD2A, PITX2, YTHDF1, TMEM14A, SLC12A8, NEIL3, TCIRG1, TPM1, SETD6, RCAN1, KCNJ15, SULF1, DEGS1, AQP3, CA10, TOX3, TM4SF4, TNFAIP3, TIMP4, HLA-DQA1, HSPA2, DCHS1, UAP1, PBLD, RAB20,
CYP1B1, CA8, NR0B1, ABL1, SKIL, AGTR1, BCL7B, ABCB1, WASHC4, SPC25, PLPP2, HOXC10, GALNT3, ATP1B3, TKTL1, TRPA1, CNTN1, DNAJC1, NVL, CNN1, ACTG2, TMEM38B, PIGG, RAP2A, PABPC3

Set: FCRL6
Fc receptor like 6 (NCBI Entrez Gene Database, 343413)
Link: https://ncbi.nlm.nih.gov/gene/343413
